# Hncs dysregulated mechanism function circrnas, PMC6427840 (Table4)

Organism: Homo sapiens
Source: Enrichr library Table Mining of CRISPR Studies
Set type: hits from tables of published CRISPR screens

Genes (17):
HIBADH HIPK3 FN1 PVT1 SLC30A7 GPATCH1 TENT2 RHCG PKM ZNF714 KRABD5 BPIFB1 DOCK1 ARHGAP32 CUL3 MMP1 MORC3

Study: PMC6427840
